Organism: Homo sapiens
Source: Harmonizome dataset NIBR DRUG-seq U2OS MoA Box Gene Expression Profiles
Set type: drug perturbation
Association: gene-drug perturbation associations by differential expression of gene following drug perturbation
Measurement: gene expression by RNA-seq

Increased expression (2):
BEX2, VAPA

Set: AE-87-GP03_10uM
Dose=10uM, 4-(benzyloxymethyl)-2-(2-chlorophenyl)-5-(pyrazin-2-ylmethyl)-1H-pyrazolo[4,3-c]pyridine-3,6(2H,5H)-dione, NADPH Oxidase Inhibitors targeting NOX1, NOX4 (Novartis, 49836406)
Link: https://pubchem.ncbi.nlm.nih.gov/compound/49836406
